Organism: Homo sapiens
Source: Harmonizome dataset NIBR DRUG-seq U2OS MoA Box Gene Expression Profiles
Set type: drug perturbation
Association: gene-drug perturbation associations by differential expression of gene following drug perturbation
Measurement: gene expression by RNA-seq

Increased expression (37):
RPL11 APRT TIMM8B RPL12 RPS8 LDHB TPT1 RPL14 RPL23 RPL6 RPL19 SLC16A6 NBEAL1 COX7C RPL27A KRT18 CISD1 MYH7 MIPEP VIM RPS13 EIF3L IFI27L2 SRP14 RPL37
RPL3 EIF3K RPL7A RPS4X RPS12 RPL35 RPL10A RACK1 RPL17-C18orf32 RPL34 ATP5PO XAGE1A

Decreased expression (123):
AP2S1, CALR, POLR2E, SNRPB, DTYMK, AP2M1, FUS, TNS1, SERPINH1, SLC25A28, MVD, ANO2, TK1, EIF5AL1, TIMM44, PPP2R1A, UBE2C, UNC13D, LMNA, FADS2, RABAC1, PIH1D1, COX8A, PRPF8, TMEM132A,
NOC4L, CAVIN1, PTOV1, RNF145, RMND5B, FKBP4, KRT81, RPL37A, NRBP1, THY1, PYCR1, TSPAN4, MLF2, NF2, NHP2, MOGS, FASN, REXO2, DDAH2, HSD17B10, CLU, MBOAT7, NRM, CD151, GPS1,
RTL8A, SENP1, TUBB, VGLL4, FOLR2, PLXNB2, ZNF384, CTSL, TMEM109, TOMM40, JPT1, G3BP1, UBL4A, PLEC, EIF2B3, EDN2, HMGXB3, LAMTOR1, TPI1, PTGES2, ENO2, CDT1, INTS1, CCT7, UBTF,
SDC4, CENPM, ENG, ACOT2, CAPNS1, LMF2, HMCES, DHRS2, PPP1R7, P4HB, ZYX, CCND3, EEF1A2, SSR4, SCD, SEC61A1, NDUFB10, EIF6, TSPO, ASPSCR1, LOC112694756, MSLN, GALK1, SNX17, MIIP,
GET4, PPP1CA, OBSL1, NUCB1, CRIP2, GALE, PCOLCE, ERGIC3, GTF3C5, GRWD1, ATP8B3, SURF4, TLE2, TMED1, SNRPA, MYH9, TAGLN2, RNASEH1, PCYT2, BRICD5, DBN1, RBM10, DHX37

Set: BA-39-LQ60_1uM
Dose=1uM, 3,3'-(Phenylmethylene)bis(4-hydroxy-2H-1-benzopyran-2-one) (Novartis, 54680452)
Link: https://pubchem.ncbi.nlm.nih.gov/compound/54680452
